# LJP008 MCF7 24H-CX-5461-3.33

Organism: Homo sapiens
Source: Enrichr library LINCS L1000 Chem Pert
Set type: genes differentially expressed after treatment with a drug or compound
Resource: https://clue.io/

Up-regulated or higher (43):
BEX1, BST2, CHGA, CHGB, CHIC2, CLIC3, DDIT4, ESR1, F2RL1, FXYD3, GNAS, GREB1, H2BC21, HPGD, IFI6, IGFBP4, ISG15, LAMP5, LAPTM4B, LRRN3, LXN, MARCKSL1, MATN2, NEDD9, NEFH,
NR2F2, PYCARD, QPRT, RBP1, RPL27A, RPL38, RPS11, RPS27L, RTN2, SCGB2A1, SLC25A14, SMAD3, SNRPE, STMN2, STX1A, SYT1, TGFBR2, THBS1

Down-regulated or lower (22):
SMAD1, TFPI, A2M, LTF, TMEM100, CHL1, ALOX5, IFRD2, WNT5A, DAPK1, MME, GUCY1A1, IFI16, MDFIC, NIBAN1, CDC14B, NTS, CHRDL1, IGFBP5, SPARC, TNFAIP6, IMPA2
